Arachidonic acid DB04557 human GSE3737 sample 3171
Homo sapiens, Enrichr library Drug Perturbations from GEO

Study: GSE3737
Set type: genes differentially expressed after treatment with a drug or compound
Resource: http://www.ncbi.nlm.nih.gov/geo/

Up-regulated or higher (395):
GSTA4, RPS15A, ZWINT, HMGB1, NT5DC2, CORO1C, CKS1B, IARS2, ACTG1, CERS2, RPL15, XPO1, STIP1, EIF4A1, BZW1, MYOF, PRSS3, TUBB, ACTR2, NDUFB6, SDHAP1, MIF, CXADR, POLE2, ECI2,
LAPTM4B, NFKBIA, SYNGR2, TUBA1A, PSMD1, RPLP0P6, PAICS, LIF, PTX3, TMX1, ATP5PO, HNRNPA1P10, CYC1, ITGAE, RPL36AL, RPL3, DAP3, KRT81, PKM, S100A10, TM4SF1, MTHFD1, TFRC, SUZ12, CXCL1,
CTSC, FDFT1, STRAP, ATP5MJ, RPL24, PSMC5, FABP4, RPS8, FBXO28, PHB1, FAM162A, MSMO1, EIF3I, NME1, PRDX1, APOBEC3C, HSD17B10, CLTC, PSMB7, TMEM97, PTTG1, TPX2, PSMB5, CYB5R3, SDHA,
EIF4A3, ALDOC, DSTN, ALDH1A3, SCD, VIM, RPS4X, CCN2, JPT1, BLOC1S5, DDX21, TUBB3, EEF1G, RPS23, SH3BGRL3, F2RL1, EBP, RBMX, UQCRC1, MCM6, NEFL, DDB1, CTPS1, BHLHE41, MYC,
ACLY, UQCRFS1, RPS26, GBE1, EEF1A2, SLC38A1, TOP2A, COTL1, TM7SF2, NDUFB5, TUFM, ATP9A, TPI1, UQCRH, ANXA2, RRM1, MSN, MAGED1, PGM1, HSP90AB1, SSR2, MRPL39, CSE1L, QARS, GCLM,
VDAC1, RPL9, NSF, PLAT, SLC25A6, DAP, POLR2H, PSMB6, DDX50, DHCR24, PDIA6, ABCE1, NHP2, HDGF, CAPRIN1, PSMB2, TRIP13, RPL22, DDOST, HNRNPAB, RAN, GSTP1, PFKP, POLR2B, P4HA1,
DRAP1, APEX1, SRPRA, RPS14P3, HOXB13, PRMT1, IMPDH2, MRPL42, VCP, LONP1, NDUFS5, UBE4A, PGK1, ATP5F1B, RPL12, PTBP1, HMGN3, LRRC59, CNIH1, CXCL6, ECHS1, GDE1, IMPA1, TRIB1, RPS3A,
XRCC6, NDUFAB1, VBP1, PRC1, RPS6, PPP3CB, PSMA1, CRABP1, ZNF207, HMGN2, PPIF, OIP5, SLC25A5, SOD1, MAPK6, IGFBP4, PSMA4, TMEM230, PLAU, PSMD2, KARS1, RPL6, NDUFC1, CCNI, SLC35F2,
SELENOT, CCT3, PRDX3, GHITM, NDUFB4, G0S2, NACA, C2CD2, PSMD12, RPSA, KRT19, MCM2, ASAP1, MDH1, SUMO3, ENO1, PHB2, RGS2, RPN2, CCT2, TUBA1B, FDPS, AP2M1, EEF1B2, PSMD14,
UBE2S, LDHB, VDAC2, POLR2G, PKIA, RCAN1, H2AZ1, PPA1, CS, PRDX4, FABP5, RRM2, RPS7, PBK, CRABP2, RPL7A, ATP5PB, TTC3, PABPC1, NAP1L1, GAPDH, TUBA1C, NDUFA13, PPP1CC, HSD17B12,
BNIP3, SEC31B, FSTL1, COX8A, FST, EIF4H, XRCC5, TBCA, BAG3, ATP2A2, CCT4, RPLP0, HSPD1, GTF3A, FH, TUBB4B, GLO1, CCDC47, NPM1, PFN2, EIF3CL, TSPAN6, PSMC3, PRSS3P2, TCN1,
PGRMC1, KPNA2, NME1-NME2, CCT5, RTL8C, PTDSS1, CDCA4, INSIG1, TXNRD1, EPHA2, SRSF2, HK1, RPL21, DENR, WDR45B, PSMD8, INHBB, MPRIP, TYMS, BUB1B, CDKN3, RPL35, PLP2, LDHA, CSDE1,
HSP90AA1, PSMB1, TRMT112, HPCAL1, EIF3L, YBX1, PGAM1, DLGAP5, RPL10A, RPS16, UFC1, NUSAP1, DHCR7, EIF3E, VKORC1, PSMA3, EIF2S2, AP2B1, NONO, WDR26, PPP1CA, AZIN1, FADS2, UBA1, HPRT1,
RPL4, PSMA7, EIF3K, IER3, CBR1, ASF1B, RPL8, UBA52, ALDH18A1, GOT2, RPL36A, RPS2, NPY1R, ZMPSTE24, POLR2E, SDC1, BNIP3L, ACAT2, PSMA6, ATP5MG, HLTF, SNRPD2, MRPL3, PPP1R14B, TMEM45A,
GPI, CDK1, CXCL8, HINT1, RPL19, RPS3, ENO2, GSTM3, SPARC, CXCL3, ACAT1, KRT18, MXRA7, PRDX6, UBE2C, CXCL2, MCTS1, PTGES3, SERBP1, CYFIP1, NSA2, TRMT5, PCLAF, ATP5MC1, BTF3,
UBE2M, AHCY, PSMC1, BIRC5, MLLT11, IRAK1, SLC25A3, ALDH9A1, YWHAQ, FBL, MAPRE1, FN1, HSPA8, IPO5, PSMB4, PARP1, DHX15, NELFCD, ACTN1, SLIRP

Down-regulated or lower (205):
DNAJA1 DAD1 FHL2 CD63 CLEC2B GULP1 PSAP DDIT3 IFIT2 ARF4 SQSTM1 TRIM22 COX6A1 TPP1 LAPTM4A IFI35 PPIB AARS1 IRF7 RBCK1 LSM1 NPIPA1 NPC2 SDCBP CALR
IFI44L LAMP3 ZMIZ1 RPL37A RPL38 NARS1 RRAGC H2BC12 S100P SPATS2L HLA-F GEM RPS17 FTH1P5 CTSA UBC IFIT3 LOC728825 RPS18 CSTB LOC100507328 FAM21D ATP6V1F RPS15 RPL36
NDRG1 GPX1 CST3 BST2 MDK SHFL HUWE1 MARCKSL1 H2BC5 RSAD2 RPS28 IFNGR2 CDCP1 UBB H2BC12L DYNLT3 H2BC7 MX1 HSPB1 WASHC2C RPS25 NDUFA1 HLA-C OAS1 OASL
PUF60 HERC6 CFL1 MLPH PYGB ATF4 TPBG MX2 ANXA5 IRF9 TPT1 ISG15 MKNK2 RRAS MAT2B NUPR1 RAC1 MT1HL1 GDF15 TRIB3 TMEM258 H2BC21 RPS29 OAS3 RPS11
RPL30 EIF2AK2 RPL39 NMI CUTA PNMA1 TMSB4X ADAR GABARAP H1-0 MIR1244-3 DDX5 BEX3 PFDN5 HLA-J ATP6V0B ATP6V1G1 H2AC25 IFITM1 CD81 FOSL1 LGALS3 EIF1 TMSB10 HSPA1A
SOX9 TOMM7 RPL32 DKK1 RPL41 SPRY2 CD55 FTL CEBPB DDX60 H2AC19 SLC20A1 SNHG32 UBE2L6 CDKN2A ATF3 STAT1 FTH1 KCNN4 BACE2 SNAPC1 ZSWIM8 RND3 RPS27 MYL12B
VEGFC CKAP4 IFITM3 LGALS3BP PKD1P1 RPS24 IFITM2 MT1F IFI16 IFI27 OAS2 ATP6V0D1 HLA-A ARL8B RNF187 H1-2 IFI44 ARID5B GNG5 IFI6 HLA-G IFIT1 IGFBP6 NET1 H2BC8
ISCU WARS1 PLSCR1 S100A6 MT1X GARS1 REXO2 HEY1 SLC38A2 SARS1 GRN ANXA1 AGR2 SP110 HLA-B RPL13AP6 ATP5F1E MYD88 SLC3A2 VPS26A H2AC6 TMA7 EIF4A2 MT2A NPC1
HLA-E TMEM140 JTB RPL29 B2M
